Organism: Homo sapiens
Source: Enrichr library LINCS L1000 Chem Pert
Set type: genes differentially expressed after treatment with a drug or compound
Resource: https://clue.io/

Up-regulated or higher (43):
RHOA, CYP51A1, SLC25A46, ALG12, ADH5, FPGS, MAIP1, ZYX, CTBP2, PTPRF, CYP1A2, CAMK2B, LAMP5, HFE, CLN5, LILRB3, PSMA7, SNCA, C2CD5, ZSCAN12, NTRK2, ZNHIT6, ASCC3, ITGA2B, C1orf35,
LGI1, ASRGL1, EEF1E1, SLC14A2, CHCHD7, CST6, ZNF783, AK2, CTTN, APOBEC3B, OTOF, CROCC, CLDN7, ZNHIT2, APOBEC3A, GABRP, HSD17B11, GYS1

Down-regulated or lower (83):
PYGL, IGF2R, TOMM70, ACAA1, CASP2, NOTCH1, LHCGR, RASA1, JAG2, NCAPD2, RAB11FIP2, RPA1, NR3C1, KCND3, CLEC7A, PHC1, AMDHD2, PIN1, PRDX6, TM4SF1, KLK8, RREB1, HBB, TUBB6, EHMT1,
CPOX, CD164, RELB, EIF5A, CMAS, AKTIP, CD7, TCEA2, BLOC1S1, MPP3, EBLN2, PNMA2, IMPDH1, EID1, MELK, ZNF586, RNMT, HMBS, PRKCI, CPNE6, PTMA, DKFZP434A062, HESX1, PRR16, RARB,
BBIP1, OR7A5, NFIB, AKR1C3, AP1S1, CTNNAL1, DYRK2, RAI14, CCL5, MCTP1, MTCL1, NR4A2, PPWD1, QKI, PPIA, BRCA2, IGFBP2, PDIA6, TEAD3, REEP4, KDM4A, ARHGAP33, NPBWR2, BMAL1, EHD2,
NPEPL1, ARHGAP32, ADCK2, KCNK15, IL16, NRG1, AP1S2, IGFBP1

Gene set: CPC006 NCIH2073 6H-pnu 74654-80.0
